Gene set: CPC016 A549 24H-betamethasone 17,21-dipropionate-10.0
Species: Homo sapiens
Database: Enrichr library LINCS L1000 Chem Pert
Set type: genes differentially expressed after treatment with a drug or compound
Resource: https://clue.io/

Up-regulated or higher (53):
- HLTF (helicase like transcription factor)
- NR4A3 (nuclear receptor subfamily 4 group A member 3)
- TPI1 (triosephosphate isomerase 1)
- IL16 (interleukin 16)
- ARID5B (AT-rich interaction domain 5B)
- CCDC144A (coiled-coil domain containing 144A)
- ASCL3 (achaete-scute family bHLH transcription factor 3)
- TRIM13 (tripartite motif containing 13)
- INF2 (inverted formin 2)
- BTF3P11 (basic transcription factor 3 pseudogene 11)
- PPFIBP2 (PPFIB scaffold protein 2)
- TGFBR2 (transforming growth factor beta receptor 2)
- ATF2 (activating transcription factor 2)
- TBC1D1 (TBC1 domain family member 1)
- JAK3 (Janus kinase 3)
- ATP2B1 (ATPase plasma membrane Ca2+ transporting 1)
- ATF5 (activating transcription factor 5)
- TIPARP (TCDD inducible poly(ADP-ribose) polymerase)
- KRT4 (keratin 4)
- AGRN (agrin)
- TMEM231 (transmembrane protein 231)
- AOX1 (aldehyde oxidase 1)
- RASGRF1 (Ras protein specific guanine nucleotide releasing factor 1)
- SHTN1 (shootin 1)
- PPIA (peptidylprolyl isomerase A)
- BEND5 (BEN domain containing 5)
- ZNF451 (zinc finger protein 451)
- DDX31 (DEAD-box helicase 31)
- CUL5 (cullin 5)
- ADRA1A (adrenoceptor alpha 1A)
- ING1 (inhibitor of growth family member 1)
- ASMT (acetylserotonin O-methyltransferase)
- PLS1 (plastin 1)
- FBLN1 (fibulin 1)
- ARFIP1 (ARF interacting protein 1)
- BICD1 (BICD cargo adaptor 1)
- APBA1 (amyloid beta precursor protein binding family A member 1)
- CASP6 (caspase 6)
- RNF34 (ring finger protein 34)
- C11orf71 (chromosome 11 open reading frame 71)
- EPS15 (epidermal growth factor receptor pathway substrate 15)
- ADA (adenosine deaminase)
- DSC2 (desmocollin 2)
- NOL3 (nucleolar protein 3)
- KDM4C (lysine demethylase 4C)
- CBLL1 (Cbl proto-oncogene like 1)
- IL21R (interleukin 21 receptor)
- APOBEC3A (apolipoprotein B mRNA editing enzyme catalytic subunit 3A)
- INVS (inversin)
- CTSS (cathepsin S)
- ATP5PF (ATP synthase peripheral stalk subunit F6)
- ASCL2 (achaete-scute family bHLH transcription factor 2)
- PRCP (prolylcarboxypeptidase)

Down-regulated or lower (59):
ABHD6, ADCY2, AGXT, AKT1, ALX3, ANO2, API5, ARRB2, B4GALT1, BMP15, C2CD2, C6orf62, CACNB2, CALY, CARMIL1, CASP2, CAT, CCL5, CD7, CDKN2D, CLDN7, CMAS, COX7A2, COX7B, CSTF1,
DMP1, DR1, EHMT1, EIF4EBP1, ELF5, EPB41L1, FDFT1, FOLH1, GAPDH, GID8, GNPDA1, GRAMD1C, GYS1, IKBKE, IL27RA, JPT2, LAGE3, LYST, MCTP1, MELK, MFNG, MVB12B, NPC1, PLEKHH3, PROS1,
PTBP2, RAC2, STX4, TNIP1, TSPAN4, ZMIZ1, ZNF821, ZNF83, ZNF862
